CRCGN015_MCF10A_48H:M24
Homo sapiens, Harmonizome dataset Carcinogenome Chemical Perturbation Carcinogenicity Signatures

4-nitropyrene 11.33 um perturbation at 48 h in MCF10A (Carcinogenome)

Set type: small molecule perturbation
Association: gene-small molecule perturbation associations by differential expression of gene following small molecule perturbation
Measurement: gene expression by L1000 assay

Increased expression (183):
CDPF1, DRAP1, SESN1, RGS2, MYL9, CSRNP2, FHL2, FAT1, INPP1, P4HTM, AMOTL2, TCEAL4, MOK, DUSP11, CALCOCO1, KLHL21, PNKP, CASP2, LAMA5, CASP10, TGFB1I1, ACTA2, MYLK, DNAJB2, PTGS2,
HIF1A, TUFT1, RAP1GAP2, DAPP1, FDXR, TRIB1, BECN1, EPS8L2, SYNRG, EGF, TNFSF12, POLD4, IFI6, GADD45A, MBD1, EXOSC4, COL9A2, PXDC1, OLFML2A, GLT8D2, IL36A, DDB2, TMEM40, STAT2, EMC7,
GTF2B, TERF2IP, ARMCX1, PDLIM2, SCRIB, TIGAR, UBE2L6, ZBP1, ABCC10, ZBED2, SEC31B, SKIC2, TRIM22, ARMCX3, CLDN16, MLLT11, CNN1, TNFRSF25, RFNG, PHLDA3, IP6K2, TASL, NGRN, ABAT, HADHB,
PRSS8, IFIT3, FRMD4B, CDK5RAP1, WLS, DUSP7, DKK3, DACH1, CCDC86, RTP4, PRKRIP1, WASHC5, FHIP2B, ZNF212, TMEM59, GIMAP4, ZC3H12A, BBS1, SAA2, APOBEC3C, PSTPIP2, PGPEP1, WBP1L, SLC9A8, CDKN1B,
RNPEPL1, ARSA, SSH3, CPEB3, GDF15, SUGCT, CRHBP, FBXL12, PPM1F, WDR45B, ZNF506, ST6GALNAC2, ACTG2, SCAND1, APBB1, EHD3, NOL3, MAIP1, TMPRSS5, CHMP5, SPTBN5, TRAFD1, MAPKBP1, HSPBAP1, ZNF562,
GDI1, PPP2R5B, TCEAL1, OPLAH, TRANK1, ARHGAP29, KIFC3, VPS37B, CHKB, KDM6B, AMIGO2, TRIM5, ARHGAP4, HSD17B14, GDPD3, SHARPIN, MINK1, CTSK, TMEM265, TBKBP1, RANBP10, RBCK1, ZNF211, NISCH, DEGS1,
THBS2, PLXNB2, ATG2A, BLCAP, GAL3ST4, GOLGA8N, FOLH1, PYCARD, CAVIN1, TPCN1, VPS37C, PWWP3A, SIN3B, KIAA1614, ITGAM, PCDHA10, PPP1R3C, IFIT2, MN1, SLC50A1, ZNHIT6, ZIM3, BCL2L2, ARHGAP8, RAB11FIP5,
CASP9, KATNIP, GSTM3, UBE2Q1, MSI1, SIRT2, MTCH1, OPTN

Decreased expression (241):
CDC20, CDK1, CCNB2, CCNA2, GINS2, KIF14, TTK, POLE2, KIF18A, MAD2L1, CDC45, HJURP, ASPM, EZH2, CDK5RAP2, TOP2A, CDKN3, HMMR, DBF4, ELOVL6, KIF15, ERCC6L, EXO1, SPC25, DCK,
MELK, CHEK1, PARP1, PLK1, NCAPH, CKS2, ATAD2, RRM2, FBXO5, MCM5, MKI67, KIF11, MCM6, NUSAP1, H2AZ1, CDC25B, POLA2, FIRRM, UBE2C, HMGB2, HPRT1, S100A8, RACGAP1, TPX2, NCAPG2,
ASF1B, ANAPC15, HACD3, SSBP2, CDCA8, DDX10, CDCA3, KIF20A, RMI1, CENPM, KIF23, CENPA, HERPUD1, DLGAP5, CDC25C, RBMX, FANCC, CDCA4, VRK1, OIP5, GINS1, RFC2, CENPN, NEK2, TRAF1,
TRIP13, KIF4A, MAPKAP1, SKA1, CCNB1, DDIT4, DHFR, DTL, MCM7, PBK, PRC1, TMEM38B, PLK4, PTTG1, GLRX5, TDP1, CENPU, BIRC5, CENPI, ANAPC10, MCM10, ALG9, MCM4, SNRPA, SUV39H1,
IARS1, GPHN, TMEM267, TXNDC5, TACC3, PCNA, GINS3, STMN1, CHAF1B, PARPBP, ANO10, RFC3, IARS2, CDK4, RPS5, DNAJC9, ATF5, ARL6IP1, WDHD1, PCLAF, PDSS1, LMNB1, CDC6, TSPAN3, NEIL3,
KIAA0586, DEPDC1, PALS2, PARN, ECT2, CBR3, SNX5, NDC80, MMP9, CADPS2, TYW1, YEATS4, POLK, CENPE, PSMG1, CENPS-CORT, FANCI, GTF2A2, NTAQ1, SLC1A5, LSM3, CEP76, CDT1, ATP1A4, MYBL2,
TIPIN, TLCD3A, ZWINT, BLMH, RXYLT1, CHAF1A, ENOPH1, POLD1, USP39, KIFC1, MCM3, CD58, GALNT15, ZSCAN5A, PSRC1, AFG3L2, POLR3K, RPIA, FEN1, SEC13, ZDHHC6, NMD3, RFC4, CD320, FOXM1,
ITGAE, GTSE1, SLC31A1, SLC25A40, SP8, DTYMK, GGH, MIS18A, CLN6, HSPA8, NPM1, DSCC1, COLGALT1, NUP85, ABCC4, ELOVL2, ANP32B, TIMM9, RPL18, ORC6, SPAG5, TIMM8A, AKT1, DCPS, RPS6KA3,
LSM4, CCL19, PRKCB, POLA1, RBBP7, CGREF1, ARSJ, MCUB, DUS4L, IMPDH2, BLM, ZWILCH, DDX39A, IPO5, CENPF, VTA1, RPA3, CPAP, SAE1, GABPA, TRIM28, TUBA1B, NCAPG, SPIB, CTSE,
CYREN, NDUFAF4, LANCL2, HEMK2, SDHAF3, NUDT21, SHCBP1, BRCA1, CLPB, HMGB3, SLC25A46, SIVA1, GNA12, SMARCB1, SNRNP25, TXLNG
